# acute myocardial infarction DOID-9408 mouse GSE775 sample 1003

Organism: Mus musculus
Source: Enrichr library Disease Perturbations from GEO
Set type: genes differentially expressed in disease samples or models against controls
Resource: http://www.ncbi.nlm.nih.gov/geo/

Up-regulated or higher (303):
Acot9, Acss1, Acta1, Acta2, Actb, Actg1, Actr3, Ahcyl1, Ahnak, Akirin2, Akr1a1, Ankrd1, Anxa2, Anxa5, Apod, App, Arf1, Arhgdia, Arl2bp, Arl6ip5, Arpc1b, Arpc2, Arpc3, Art3, Atp1a1,
Atp1b3, Atp6v0c, Atxn10, Azin1, Bgn, Bmi1, C4a, Calm1, Calm2, Cav3, Ccl2, Ccl9, Ccn2, Cct7, Cd63, Cd93, Cdkn1a, Cebpd, Cfl1, Chil3, Cidea, Clic1, Clic4, Clip1, Col1a1,
Col4a1, Col4a2, Col5a2, Col6a2, Col6a3, Comt, Copa, Cox6a1, Cpt1a, Crip1, Csrp3, Cstb, Ctla2a, Ctnna1, Ctps1, Ctss, Cyb5r3, Cyp4b1, Dbi, Dctn6, Ddx39b, Dnaaf10, Dstn, Dynll1, Eci2,
Eef1a1, Egln2, Eif3c, Eif4ebp1, Emp1, Eng, Eno1b, Epn1, Erdr1x, Erh, Esd, Fbln2, Fbn1, Fdx1, Fhl1, Fkbp5, Flot1, Fxyd1, Gabarapl1, Gk, Glrx, Gm11353, Gm11847, GM20341, Gnai2,
Gorasp2, Gpx3, Gspt1, Gsto1, H1f2, Hdgf, Hif1a, Hmox1, Hsd17b11, Hsd17b4, Hsp90aa1, Hspa5, Hspb2, Ier3, Ifitm3, Ifrd1, Igf1r, Lamp1, Lcn2, Ldha, Lgals1, Lias, Lmna, Lrg1, Lrp1,
Lrrc59, Ly6a, Ly6c1, Ly6e, Map3k6, Mapkapk2, Med27, Mettl9, Mfge8, Mgp, Mmp14, Morf4l2, Mrps34, Msn, Msrb1, Mt1, Mt2, Myadm, Myh7, Myh9, Myl12b, Myzap, Nckap1, Nme3, Npm1,
Nppa, Nppb, Nrap, Nucleolin, Osmr, Ostc, Pabpc1, Parl, Pde4dip, Pdk4, Perp, Pfkp, Pgam1, Pgk1, Pkp2, Plat, Plin2, Plin4, Plp2, Pnp, Pnpla2, Pon2, Postn, Ppia, Ppp1r14b,
Ppp2r1a, Ppp2r5c, Prmt1, Prnp, Psma2, Psma3, Psma5, Psma6, Psmb6, Psmc6, Psmd1, Psmd4, Ptp4a1, Ptp4a3, Pttg1ip, Rab11a, Rab11b, Rac1, Rack1, Ran, Rars1, Rasl11b, Rbm3, Rbpms, Rcan1,
Rela, Retreg1, Rhoc, Rnf10, Rock2, Rpl10a, Rpl13, Rpl18, Rpl23a, Rpl3, Rpl34, Rpl37, Rpl41, Rpl6, Rpl7a, Rpl8, Rplp0, Rps11, Rps15a, Rps16-ps2, Rps18-ps6, Rps19, Rps2, Rps23, Rps27a,
Rps3a1, Rps6, Rps7, Rras, Rtn4, S100a10, S100a11, S100a6, S100a8, Saa3, Saraf, Sec61a1, Selenof, Sem1, Septin7, Serinc3, Serpina3n, Serpine1, Serping1, Sgk1, Spp1, Shisa5, Shroom3, Slc25a20, Slc35b1,
Slc3a2, Slc6a6, Smpd1, Snta1, Snx3, Sptan1, Sqstm1, Ssr3, Stat3, Stk40, Surf4, Tagln2, Me1, Thbs1, Timm17a, Timp1, Timp3, Tmed10, Tmem38b, Tmem43, Tmod3, Tmsb10, Tnnc1, Tom1, Tpi1,
Tpm4, Trim28, Trir, Tspan9, Tspo, Tuba1a, Tuba1b, Tuba1c, Tubb2a, Tubb3, Tubb5, Tubb6, Txn1, Txnip, Txnrd1, Uba1, Ubc, Uck2, Ugdh, Unc119b, Uqcrc2, Vcl, Vmp1, Xirp1, Ywhag,
Ywhaz, Zbtb16, Zwint

Down-regulated or lower (297):
Angptl2, Srsf6, Gfm1, Hibadh, Ndufb3, Fth1, Pdhb, Uqcrc1, H2-K1, Hspb8, Ndufa13, Dcn, Lpl, Rbm38, Gabarap, Cox5b, Ndufs6, Alad, Ndufs5, H2-Q7, Tango2, Crat, Ndufs3, Rpl5, Ndufb5,
Rhob, Kmt5a, Tufm, Isoc1, Pcp4l1, Ndufb2, Art1, Hbb-b2, Mpc2, Itm2b, Ubb, Ndufb9, Sdhb, Vdac3, Ldb3, Cycs, Pcyox1, Idh2, Etfb, Tnfaip8, Atp5po, Ptp4a2, Ndufa7, Rnf11, Gpam,
Qki, Ppif, Paip2, Slc25a11, Uqcrq, H2-K2, Mrpl18, Fkbp4, Rsrp1, Ogn, Pmpcb, Lats2, Cd164, Mgst3, Atp5f1a, Slc25a4, Ap4s1, Tcea3, Lum, Ccng1, Ndufs1, Cmbl, Cox17, GM19558, Polr2l,
Hspe1, Hsd17b10, Tpt1, Sspn, Dscaml1, Dbp, Hopx, Ift81, Cdh2, Amd2, Eif4a2, Napa, Laptm4a, S100a1, Dsp, Atp5mj, Tsc22d1, Zfand6, Oaz2, Syngr1, Cox7a1, Chpt1, Ndufa6, Samm50, Cox7a2,
Zfand5, Cish, 2310061I04Rik, Myl3, Aqp1, Pdha1, Atp2a2, Hrc, B2m, Uqcr11, Snrp1c-ps2, Lpin1, Mmut, Ubl5, Ca14, Oxct1, Wnk1, Limch1, Hint2, Tmem14c, Dusp1, Pfkm, Pafah1b1, Nampt, Myh6,
Grcc10, Ech1, Tuba4a, Eno3, Ndufv2, Mdh2, Sdhd, Pkia, Mrpl23, Sod2, Fhl2, Myl2, Wbp1, Hadhb, Nomo1, Hba-a2, Gja1, Gpc1, Nrdc, Sod1, Uqcrh, Gdpd3, H3f3a, Gstp1, Rtn2,
Myom2, Ltbp4, Tmem126a, Pabpc4, Sucla2, Eci1, Pygm, Pah, Tsc22d4, Ndufa2, Nr1d2, Kdg4, Aifm1, Bckdha, Pygb, Nnt, Atp5f1e, Tradd, Glrx3, Prdx5, Tef, H2-D1, Hmgb3, Mcee, Tmco1,
Pts, Pxmp2, Idh3g, Chchd3, Hmgn2-ps1, Ube2b, Map1lc3a, Fabp3, Ivns1abp, Mb, Il10rb, Coq9, Ephx2, Polr2f, Mrps24, Etfdh, Frmd5, Tnni3, Ndufb11, Bag3, Kpna2, Acaa2, Pdrg1, Etfa, Kif1c,
Acot13, Acsl1, Hba-a1, Ss18l2, Tmx1, Cyc1, Cpe, Ndufa9, Sdha, Ckm, Sesn1, Rps27rt, Marchf6, Nipsnap2, Echs1, Cs, Slc4a3, Efnb3, Rmnd5a, Acadm, Atp5pf, Gm15772, BC004004, Ptgds, Herpud1,
Cpt2, Rnaset2a, Apba3, Cd74, Ifngr2, Arglu1, Oga, Isca1, Ndufv3, Ndufs2, Rhoq, Tle5, Smdt1, Dld, Ppa2, Abcc9, Ube2l3, Entpd4, Htra1, Ak1, Mlf1, Hnrnpa2b1, Mrpl4, Eef1a2, Mrps21,
Coq10a, Cox8b, Bri3, Tmem205, Ogdh, Ndufc1, Dmpk, Ndufb8, Fh1, Ppid, Ybx1, Hspd1, Phyh, Mid1ip1, Csf1, Npc1, Atp5f1c, Ckmt2, Mrpl39, Cox7a2l, Csde1, Nfix, Ndufa5, Acot7, Egln1,
Ces1d, Entpd5, Vegfb, Irak1, Foxo3, Immp1l, Gaa, Ldhb, Mybpc3, Gstk1, Nek7, Cdkn1c, Dnaja1, Hk2, Suclg1, H2-Aa, Ndufb10, Reep5, Bsg, Fkbp8, Chchd10, Ndufab1

Study: GSE775
